Organism: Homo sapiens
Source: Harmonizome dataset Tahoe Therapeutics Tahoe 100M Perturbation Atlas
Set type: drug perturbation
Association: gene-drug perturbation associations by differential expression of gene following drug perturbation
Measurement: gene expression by RNA-seq

Increased expression (100):
CD36, HSP90AB1, PDE4B, ANXA1, EEF2, TXNRD1, SERPINB1, GPRC5A, PPP2R2A, IER3, EZR, CD55, RNF43, PHLDA1, AREG, OXR1, RUNX2, DSPP, GARS1, HSPA5, EREG, LMO7, BIRC3, LAMB3, DSCAM,
TOP1, HNRNPA2B1, AHNAK, GOLGA4, NFKBIA, LAMC2, P4HA1, PLAUR, HSP90AA1, HSPA8, SQSTM1, PPFIBP1, NPM1, AXIN2, GNAT3, FAT1, TNFRSF10B, ITPRID2, WAC, NR4A2, ARHGAP32, ANXA2, KMT2C, SLC2A1, ZNRF3,
WDR43, NAMPT, EIF4A2, YWHAZ, TEAD1, KDM6A, ERO1A, EEF1A1, RPS4X, HIVEP2, TAF1D, GCLC, CLTC, ANLN, ZNF292, ZMYM2, SLC7A11, SNX9, SLMAP, YAP1, USP3, APP, MYH9, OGT, GSK3B,
RBM39, HNRNPA1, RAD23B, NOP58, HSPA9, ESYT2, SREBF2, YBX1, KITLG, RPL21, LOC112694756, NR4A1, CSDE1, XPO1, DHX9, OGA, COG5, ZFAND3, CPEB2, FTH1, CCNL1, TFRC, PRRC2C, SLTM, CD2AP

Decreased expression (100):
- ACTG1 (actin gamma 1)
- RPL35A (ribosomal protein L35a)
- RCOR1 (REST corepressor 1)
- FRAS1 (Fraser extracellular matrix complex subunit 1)
- EGR1 (early growth response 1)
- RPL31 (ribosomal protein L31)
- FTL (ferritin light chain)
- GAPDH (glyceraldehyde-3-phosphate dehydrogenase)
- VCL (vinculin)
- LAMA4 (laminin subunit alpha 4)
- TPT1 (tumor protein, translationally-controlled 1)
- IGFBP3 (insulin like growth factor binding protein 3)
- RPS6 (ribosomal protein S6)
- RPS25 (ribosomal protein S25)
- SCD (stearoyl-CoA desaturase)
- RPLP1 (ribosomal protein lateral stalk subunit P1)
- PPP3CA (protein phosphatase 3 catalytic subunit alpha)
- RPS29 (ribosomal protein S29)
- RPS8 (ribosomal protein S8)
- RPL9 (ribosomal protein L9)
- RPS23 (ribosomal protein S23)
- HERC4 (HECT and RLD domain containing E3 ubiquitin protein ligase 4)
- RPL34 (ribosomal protein L34)
- IMMP2L (inner mitochondrial membrane peptidase subunit 2)
- HMGA2 (high mobility group AT-hook 2)
- HLA-A (major histocompatibility complex, class I, A)
- FHIT (fragile histidine triad diadenosine triphosphatase)
- SLCO1B3-SLCO1B7 (SLCO1B3-SLCO1B7 readthrough)
- RPS13 (ribosomal protein S13)
- CUX1 (cut like homeobox 1)
- LOC102724023 (glutamine amidotransferase class 1 domain containing 3B)
- CMIP (c-Maf inducing protein)
- PTMA (prothymosin alpha)
- GPC5 (glypican 5)
- UBAP2 (ubiquitin associated protein 2)
- TTC3 (tetratricopeptide repeat domain 3)
- ABR (ABR activator of RhoGEF and GTPase)
- BPTF (bromodomain PHD finger transcription factor)
- EIF4G3 (eukaryotic translation initiation factor 4 gamma 3)
- ENO2 (enolase 2)
- RPS14 (ribosomal protein S14)
- ANKRD17 (ankyrin repeat domain 17)
- NCEH1 (neutral cholesterol ester hydrolase 1)
- POTEF (POTE ankyrin domain family member F)
- RPS27A (ribosomal protein S27a)
- TMSB10 (thymosin beta 10)
- EXT1 (exostosin glycosyltransferase 1)
- GDF15 (growth differentiation factor 15)
- ITPKC (inositol-trisphosphate 3-kinase C)
- CCSER1 (coiled-coil serine rich protein 1)
- SCFD1 (sec1 family domain containing 1)
- DCBLD2 (discoidin, CUB and LCCL domain containing 2)
- HLA-B (major histocompatibility complex, class I, B)
- VIM (vimentin)
- NTSR1 (neurotensin receptor 1)
- CRK (CRK proto-oncogene, adaptor protein)
- RPL37A (ribosomal protein L37a)
- LRRFIP1 (LRR binding FLII interacting protein 1)
- CDK13 (cyclin dependent kinase 13)
- ATP5F1B (ATP synthase F1 subunit beta)
- RPL15 (ribosomal protein L15)
- SPDYA (speedy/RINGO cell cycle regulator family member A)
- MPRIP (myosin phosphatase Rho interacting protein)
- RPL23 (ribosomal protein L23)
- SHANK2 (SH3 and multiple ankyrin repeat domains 2)
- HDAC8 (histone deacetylase 8)
- FBXW7 (F-box and WD repeat domain containing 7)
- TRAF3 (TNF receptor associated factor 3)
- PHF14 (PHD finger protein 14)
- IQCJ-SCHIP1 (IQCJ-SCHIP1 readthrough)
- SMYD3 (SET and MYND domain containing 3)
- LSMEM2 (leucine rich single-pass membrane protein 2)
- SEPTIN9 (septin 9)
- RPL27 (ribosomal protein L27)
- CFAP161 (cilia and flagella associated protein 161)
- OGDH (oxoglutarate dehydrogenase)
- MTAP (methylthioadenosine phosphorylase)
- UBC (ubiquitin C)
- TAS2R14 (taste 2 receptor member 14)
- RPS21 (ribosomal protein S21)
- ZCCHC7 (zinc finger CCHC-type containing 7)
- P4HB (prolyl 4-hydroxylase subunit beta)
- GLCCI1 (glucocorticoid induced 1)
- INTS6 (integrator complex subunit 6)
- KLK10 (kallikrein related peptidase 10)
- COMMD10 (COMM domain containing 10)
- SOS1 (SOS Ras/Rac guanine nucleotide exchange factor 1)
- UGGT2 (UDP-glucose glycoprotein glucosyltransferase 2)
- SEC14L1 (SEC14 like lipid binding 1)
- DNAJC9 (DnaJ heat shock protein family (Hsp40) member C9)
- RPL5 (ribosomal protein L5)
- TENM3 (teneurin transmembrane protein 3)
- AKAP9 (A-kinase anchoring protein 9)
- HM13 (histocompatibility minor 13)
- AHCYL2 (adenosylhomocysteinase like 2)
- PCNX4 (pecanex 4)
- CREB5 (cAMP responsive element binding protein 5)
- RAPGEF6 (Rap guanine nucleotide exchange factor 6)
- CLCF1 (cardiotrophin like cytokine factor 1)
- TBC1D22A (TBC1 domain family member 22A)

Gene set: Niclosamide (olamine)_SW48
Niclosamide (olamine) perturbation in SW48 cell line (Tahoe Therapeutics)
